Organism: Homo sapiens
Source: Enrichr library RNAseq Automatic GEO Signatures Human
Set type: genes differentially expressed between conditions of a GEO RNA-seq study

Up-regulated or higher (250):
ABAT AC127070.1 AC241585.1 ADRA2A AKR1C1 ANKRD33B AOX1 AP3B2 ARHGAP31 ARID5B ATF3 ATP1B1 ATP2C2 B4GALNT2 B4GALT1 B4GALT5 BCAR3 BDKRB2 BID BIRC3 BOK C3 CBLN3 CCL2 CD274
CD83 CEBPD CEMIP2 CH507-9B2.1 CHDH CLDN1 CLEC2D CLUHP3 CMAHP CREB3L2 CX3CL1 CXCL10 CXCL11 CXCR4 DAB2IP DDR1 DGAT2 DMXL1 DNER DRAM1 DRD1 DUSP10 DUSP5 EBI3 EEIG1
EFNA1 EFNB1 EGFR EGLN2 ELL3 ERN1 ERRFI1 ETS2 EXOC3L4 FAM220A FAM222A FAT1 FMNL3 FOXO1 FRMD4B FRMD5 FZD7 FZD9 GATA6 GBP1 GBP2 GFOD1 GFPT2 GNA12 GRB10
HIP1 HIVEP2 HSD11B2 HTR1D ICAM1 ICOSLG IER3 IFNAR2 IFNGR1 IFNGR2 IGFL1 IKBKE IL17C IL17RB IL32 IL6ST IRAK2 IRGQ ITGA2 ITGAV ITGB6 JAK1 JAK2 KCNF1 KCNK5
KIF12 KIF3C KLF10 KLHL5 KMO KYNU LAMC2 LIF LRG1 LRRC61 LTB LURAP1L MAMLD1 MAOA MAP3K8 MBNL2 MEAK7 MEX3A MFHAS1 MGAT4A MMP9 MROH5 MTCL1 MYC MYCN
NCOA7 NEDD9 NEURL1B NFAM1 NFATC2 NFIL3 NFKB1 NFKB2 NFKBIA NFKBIB NFKBIE NFKBIZ NHSL2 NINJ1 NKX3-1 NOCT NPHS1 NTN4 NUAK2 ONECUT2 OXTR PDE4B PDE9A PGLYRP2 PHC2
PHLDA1 PIGA PIP5K1B PITX1 PLAU PLEKHG4B PMEPA1 PRAG1 PRKAR2B PTAFR PTGES PTP4A3 PTPRE PTPRJ PXDC1 RAB3IP RAB9A RAPGEF5 RAPGEFL1 RASD1 RASSF3 RELB REPIN1 RIPK2 RND1
RNF114 RNF19A RP11-2C24.9 RP11-75L1.2 RP4-613B23.5 RPRD2 RPS6KA2 S100A3 SACK1A SAT1 SERPINA5 SERPINB8 SERTAD2 SGMS1 SH3TC1 SHB SHPK SIX5 SLC16A9 SLC22A5 SLC23A2 SLC2A6 SLC41A2 SLC5A5 SLC5A6
SLC9A7 SLCO4A1 SLMAP SMAGP SOX4 SPECC1L-ADORA2A SPRY4 STAT5A STX11 STYK1 TANC1 THBS1 TICAM1 TIFA TMEM106A TNF TNFAIP2 TNFAIP3 TNFRSF10A TNFRSF11B TNFRSF21 TP53BP2 TRABD2B TRAF3 TRAFD1
TRIB1 TRIM47 TRIP10 TTYH2 TVP23B TVP23C UBALD2 UBAP2 UBD UNC5B UPP1 USP43 UVRAG VASH2 VHL VMP1 WNT10B WNT4 ZBED10P ZC3H12C ZFP36 ZFP36L1 ZNF101 ZNF804A ZSWIM4

Down-regulated or lower (250):
FOXRED2, SOWAHC, SGCG, EPOR, LIMK2, SLC35D1, PURA, TRIM3, BICD1, ABHD17C, PRKCH, GAMT, AP4B1, GET1, CDT1, MMP16, MPP7, APH1B, SMARCA2, TCAF2, C2CD2L, GSE1, RASA4, PIK3R1, GADD45G,
P2RY2, JDP2, DUSP2, SAXO6, AFAP1L2, ALAD, AHNAK2, LPCAT4, CFAP206, SUFU, ADAMTS19, FBXL3, KAT6B, RHOBTB3, FAM217B, ZMIZ1, RMND5A, KBTBD3, EPHB3, KIFC3, ZMYM3, EPN3, PRR15L, ADARB1, ARHGEF26,
KCTD3, ZBTB45P1, FRMD4A, DOK7, GALNT12, CARD10, S1PR5, SYT17, CYFIP2, TAPT1, TCHH, TRAM2, AHNAK, VPS26B, PEX11A, CPOX, MSX2, VANGL1, CBX4, SLC25A36, NET1, DLX4, STOX1, SLC25A42, RCAN3,
TMEM65, FBXO27, PMP22, PDZRN3, LNX2, TBC1D8, BEND3P1, RUNDC3B, MET, SPIN4, AMOT, TOB1, BAMBI, TMEM150C, GALNT10, NUDT4, TSC22D3, PPT2, ADRA2C, CEBPA, JADE1, AJM1, RIMS3, CCNG2, SHMT1,
RAB6C, RP11-40A7.2, TRIB3, DEGS2, KHK, UBA5, ANKRD39, WNT2B, GPR160, CHST14, TMEM41B, TRIM45, CHTF18, CPT1A, CDKN2D, REEP4, PAK6, HOXA5, SYDE2, ERMP1, STX7, FRAT2, CENPO, RP11-61L23.2, SLC30A1,
MESP1, SEMA3F, CNNM3, GLCE, VASN, RTN4RL1, NXPE3, GPD1L, THRA, PAIP2B, DIS3L, STX2, RBBP8NL, HILPDA, PXMP4, GPSM2, B4GAT1, METRNL, DBP, CBX8, PSRC1, RP11-15K19.2, KAZALD1, PIGX, TDRD5,
ACSS3, ZNF251, DEPTOR, IQSEC1, TUBA4A, SORL1, TWIST1, ASB13, TCAF1, CERK, FZD1, ASCL2, DIPK2A, PATZ1, HSDL1, RGS3, SUV39H1, TCEA3, RAB3A, SLC38A1, RETREG1, SAMD1, TENT5B, HEXIM2, ADAMTS15,
SLC16A14, HCFC2, CTDSPL, AKTIP, EHHADH, DLX3, KANK2, PREX1, ALDH5A1, SULT1A1, RECQL4, GRB14, PDGFB, RHOB, IGFBP5, PHOSPHO2, FOXO6, JAG2, BLNK, MORN4, ARHGEF9, CXXC5, EPB41L4B, THEM6, RASL11B,
SRPK2, RTL10, KCTD7, TEDC1, THEM4, IFFO2, EMP2, GRHL1, TMEM164, TMPRSS13, IGSF9, FGD3, HEXIM1, FOXA1, LIN7A, CEP131, H2BC6, PLOD2, GPATCH2, SLC27A3, CISH, PFKFB3, LRRC45, CNNM4, TDH,
KCTD15, FA2H, PPFIBP2, CERS2, FGFRL1, TRAK2, ID1, BOC, MIR1199, GCHFR, CXXC4, MYO5A, ZNF700, PKIA, SLC44A2, MTERF4, NR2F6, TRIM2, ABCC5, ZNF185, DDIT4, MTERF2, CALM1, CRTC1, SOX12

Set: Cytokines Unliganded Alter Sensitivity GSE67295 1
Study: GSE67295
